CPC006 HEPG2 6H-perhexiline maleate-10.0
Homo sapiens, Enrichr library LINCS L1000 Chem Pert

Set type: genes differentially expressed after treatment with a drug or compound
Resource: https://clue.io/

Up-regulated or higher (85):
ABI2 ACSF2 ADH5 ALG8 ANK1 ANKRA2 AOX1 APEX1 ARHGEF18 ARL4D ASCC3 ASRGL1 ATXN1 BBX BIRC2 BNC2 C5 C6orf47 CA12 CA14 CACYBP CASKIN2 CCL25 CCNA2 CD3E
CDC20 CDH3 CEP76 CHRDL1 CHRNA2 CHRNG CLN3 CLPX COL4A3 COTL1 CPD CPNE6 CRY2 CTSS CYP2A7 DCAF11 DHRS12 DPT DSG2 DSP DUSP22 ELK4 EP300 FBXL12 FOXN3
FSCN1 GAR1 GNAI2 GTF2H2B HEATR1 HIGD1B HIGD2A HSD17B11 JUN KCNJ5 KCNN4 KCNQ1 LDLRAP1 LMO4 MAB21L1 MAP3K11 MGRN1 MRPL15 MYO10 NPHP4 OR1D2 PPFIBP1 PRAF2 PTK2B PYY
STX1A TAX1BP1 TP53 YWHAE ZNF821 ZNF862 ZWILCH ZWINT ZXDB ZXDC

Down-regulated or lower (35):
- ABHD2 (abhydrolase domain containing 2, acylglycerol lipase)
- ALDH6A1 (aldehyde dehydrogenase 6 family member A1)
- AP1M2 (adaptor related protein complex 1 subunit mu 2)
- APBB2 (amyloid beta precursor protein binding family B member 2)
- ASGR1 (asialoglycoprotein receptor 1)
- ASIC2 (acid sensing ion channel subunit 2)
- ATP2C1 (ATPase secretory pathway Ca2+ transporting 1)
- AURKA (aurora kinase A)
- CAPZA1 (capping actin protein of muscle Z-line subunit alpha 1)
- CCL5 (C-C motif chemokine ligand 5)
- CREB3L1 (cAMP responsive element binding protein 3 like 1)
- CXCL2 (C-X-C motif chemokine ligand 2)
- CYP1A1 (cytochrome P450 family 1 subfamily A member 1)
- CYP2A7P1 (cytochrome P450 family 2 subfamily A member 7 pseudogene 1)
- DIPK2B (divergent protein kinase domain 2B)
- DPF2 (double PHD fingers 2)
- EED (embryonic ectoderm development)
- EID1 (EP300 interacting inhibitor of differentiation 1)
- FKBP4 (FKBP prolyl isomerase 4)
- FNDC3A (fibronectin type III domain containing 3A)
- FPGT (fucose-1-phosphate guanylyltransferase)
- GAPDH (glyceraldehyde-3-phosphate dehydrogenase)
- HAX1 (HCLS1 associated protein X-1)
- IL16 (interleukin 16)
- JMJD6 (jumonji domain containing 6, arginine demethylase and lysine hydroxylase)
- LPGAT1 (lysophosphatidylglycerol acyltransferase 1)
- MYO1F (myosin IF)
- PDE4DIP (phosphodiesterase 4D interacting protein)
- PHC1 (polyhomeotic homolog 1)
- PLEKHH3 (pleckstrin homology, MyTH4 and FERM domain containing H3)
- PYGL (glycogen phosphorylase L)
- RFX5 (regulatory factor X5)
- TDRD3 (tudor domain containing 3)
- TMEM258 (transmembrane protein 258)
- URI1 (URI1 prefoldin like chaperone)
